# NUDT2

Organism: Homo sapiens
Source: CM4AI KOLF21J CRISPRi Gene Perturbation Atlas, Harmonizome

Up-regulated genes (215):
ABI3BP, ABT1, ADCY4, AGBL1, ANKRD7, APOL1, ARMCX5-GPRASP2, ASAH2, AURKC, C1QL3, C2CD4A, C5AR2, C8orf89, CACNA1S, CARD18, CCDC170, CCDC171, CCDC85A, CDC16, CDC42SE2, CERKL, CFAP161, CFAP206, CGB7, CH25H,
CHRND, CIROZ, CLDN23, CLEC18A, CNEP1R1, CTTN, CYP21A2, DAND5, DAP, DIO3, DISP2, DKK1, DNAH2, DNPH1, DOK7, DRD3, DUSP29, EBF3, ECM1, EFNA3, ELFN2, ELP6, EPHA8, ERN2, ERVW-1,
FAM114A1, FAM167A, FAM86B2, FANCC, FOXN4, FUT3, FXYD3, GABBR2, GAL3ST2, GATA3, GATB, GBP6, GCNT3, GDNF, GET4, GJD2, GMEB1, GPR34, GPR85, GPRASP3, GSTT2, GSTT4, HARS1, HBA1, HBZ,
HHIPL2, HLA-DRB1, HLA-F, HMGN1, HOXB7, HPX, HUS1B, IFI16, IL2RA, IL5RA, IMPACT, IMPG1, IRF7, IRX1, ITGA8, ITPKA, KCNA6, KLHL34, KLK5, KRT86, LECT2, LHX6, LHX8, LOC107986837, LOC124906010,
LOC128125822, LRRC31, LRRC61, LRRN4CL, LTB, LY6G6D, MAP7D1, MC1R, MCHR1, MISP, MLC1, MPZL2, MRC1, MRGPRX3, MRPL20, MS4A18, MSMP, MSX1, MT4, MTMR11, MUC17, MUCL3, MUSK, MYLK2, MYOT,
NANOG, NAT2, NCAPH, NDUFAF5, NEMF, NGEF, NHLRC1, NLRC4, NME5, NPAS3, NPY, NSG2, NTRK1, NUDCD3, NUDT16, NUTM2A, NUTM2D, ODAPH, OR2AG1, OR51I2, OR56B2, OTOF, P2RX7, P2RY2, PAX9,
PCDHA3, PDE3A, PGA5, PGM5, PIGA, PLA2G12B, PLA2G4D, PMP2, PNMT, POFUT3, PTGER2, PTGR3, PTPN18, RAET1E, RELN, RGS4, RNF222, RPEL1, RPF1, S100Z, S1PR5, SAG, SBK3, SCAF11, SELENOM,
SIGLEC9, SLC11A1, SLC27A1, SLC2A2, SLC52A1, SLC5A11, SLC6A20, SLC6A4, SMCO3, SPINK6, SSTR4, STAR, STING1, SUSD2, SYCP3, SYT14, TADA2A, TEX38, TEX53, TICAM1, TLCD2, TLR4, TMEM191C, TMEM215, TMIE,
TMOD1, TPP2, UBE2V1, ULBP3, UNC13C, VAMP8, XK, ZAR1, ZBTB16, ZBTB42, ZFP92, ZMYND10, ZNF107, ZNF236, ZNF385D
